Organism: Homo sapiens
Source: Enrichr library Sciplex Drug Perturbation Signatures 2025
Set type: genes differentially expressed after treatment with a drug or compound
Resource: https://jaspar.elixir.no/

Up-regulated or higher (499):
ABCC1 ABCC5 ABHD2 ABLIM1 ACBD3 ACER3 ACTR2 ADAMTS19 ADIPOR2 ADNP AFTPH AGPAT3 AHCYL2 AHI1 AKAP9 ALCAM ANKAR ANXA4 AOPEP AP1G1 AP1S3 APPBP2 ARFGEF1 ARFGEF2 ARFGEF3
ARL15 ASCC3 ATN1 ATOSA ATP5F1B ATP6V1D ATRX ATXN7 ATXN7L1 B3GALNT2 BABAM2 BCAP31 BCAR1 BCAR3 BCL11B BCL2 BICD1 BIRC6 BMP7 BPTF BRAF BRWD1 BTBD7 CALCR CALM1
CAMK2G CAMSAP2 CAPZA1 CASK CBFA2T3 CBR4 CC2D1A CCDC170 CCDC186 CCDC47 CCDC6 CCN5 CCNG1 CD63 CDC14A CDK13 CDPF1 CENPP CEP350 CERS2 CFAP97D1 CNOT1 COA1 COBLL1 COL12A1
COP1 COPG2 COX5B CPA6 CPLANE1 CPNE3 CRNKL1 CSDE1 CSNK1D CST3 CTCF CTNND2 CTSA CTSB CUEDC1 CYB561 CYRIB DAPK3 DARS1 DCDC2 DCLRE1C DDAH1 DDB2 DDX24 DDX42
DDX6 DENND6A DERL1 DIAPH3 DIP2B DIP2C DNM1L DNTTIP1 DPM1 DRAM1 DSCAM DSPP DST DTNA DYNC1H1 DYNC1LI2 ECE1 ECHDC1 EEF1A2 EEF2 EIF1 EIF2AK3 EIF2AK4 EIF4G3 ELF3
ELK4 ELP4 EML4 EPB41L2 EPRS1 EPS15 ERICH1 ESYT2 EXD2 FAM168A FAM234A FANCD2 FARP1 FBXL5 FBXO22 FLNB FNBP1 FOXK2 FRMD5 FTH1 FUT8 GALNT11 GAREM1 GBE1 GDF15
GGA3 GIGYF2 GIT2 GNAI2 GNGT1 GNPTAB GPATCH2 GPCPD1 GPR137C GPRC5A GREB1 GREB1L GRHL2 GRSF1 GSE1 GSTK1 H2BC8 HDAC7 HDAC8 HDLBP HECTD1 HECTD4 HELZ HERC4 HIPK1
HIPK2 HMGN1 HNRNPA0 HNRNPH1 HS6ST3 HSDL2 HSP90AB1 HSPB1 IGFBP2 IGFBP5 IL17RA INHBA INPP4B IREB2 ISG15 ITGA3 ITGB5 ITSN2 JMJD1C KCNN4 KDELR1 KDM4B KHDRBS1 KIAA1217 KIAA1328
KIDINS220 KIF21A KLHL24 KMT2A KMT2C KPNA4 KRT18 KRT19 KRT8 KSR2 KTN1 LAMP2 LARGE1 LARS2 LCOR LGALS12 LGALS3 MACF1 MACROD2 MAFB MALRD1 MAP3K1 MAP3K2 MAP3K3 MAPKAP1
MAVS MBD5 MDM2 MDM4 MED13 MEF2A MGME1 MIMS2 MIPOL1 MON2 MRPL13 MRTFB MSI2 MTCL1 MTMR3 MUSK MXD4 MYB MYO5A MYOF N4BP2L2 NACC2 NAP1L4 NCAPG2 NCEH1
NCOA1 NCOA2 NCOA3 NCOA4 NDUFAF6 NELFA NEO1 NF1 NFAT5 NFATC3 NIN NINJ1 NIPAL2 NIPBL NOP53 NPNT NPTXR NRAS NRIP1 NSD1 NUAK1 NXNL2 OAS3 OGDH OLA1
OSBPL10 OSGIN2 PABPC1 PACS1 PAFAH1B2 PARK7 PARP9 PATJ PBRM1 PCM1 PCNX1 PCSK2 PCSK6 PDCD6IP PDGFA PDZRN3 PGPEP1 PGR PHACTR2 PHF21A PHIP PHLDA3 PIAS1 PIK3C2A PLD3
PLEKHA6 PNPLA8 POLH POLK PPIL4 PPM1D PPP1R12A PPP1R13B PPP4R3A PPP6R3 PRDX2 PRKAG2 PRKRIP1 PRKX PRNP PSD4 PSMB2 PSME4 PSPC1 PTGES2 PTK2 PTMA PTMS PTP4A1 PTPN12
PTPN21 PTPRK PWWP2A PXDN QSER1 R3HCC1L R3HDM2 RAB11FIP1 RAB28 RAB3D RAB5A RABEP1 RABEP2 RACK1 RAD23B RALGAPA1 RANBP17 RARS2 RBM17 RC3H1 RDX RERE REV3L RFX3 RFX7
RGS6 RHPN2 RIC1 RIN2 RNF11 RNF111 RNF213 RO60 ROCK1 RPL11 RPL13A RPL15 RPL18A RPL31 RPL38 RPL5 RPLP1 RPRD1B RPS13 RPS14 RPS18 RPS20 RPS21 RPS23 RPS24
RPS27L RPS3 RPS4X RPS5 RRM2B RSL24D1 SACK1B SAMD12 SCD SCFD1 SCUBE2 SECISBP2 SEL1L SENP2 SENP6 SEPTIN9 SERF2 SESN2 SESN3 SESTD1 SETD1B SETD2 SETD5 SFI1 SFTPA2
SFXN1 SGCG SGPP1 SIRT2 SLC12A2 SLC25A25 SLC25A29 SLC37A1 SLC3A2 SLC44A2 SLC6A14 SLC75A1 SMARCC1 SMIM44 SMYD3 SNAPC3 SNTB2 SOS1 SOS2 SP100 SPATA13 SRRM2 SSH2 STARD10 STAT2
STAT3 SULF2 SUMF2 SURF4 SUSD6 SYNE2 SYTL2 TANC2 TAOK1 TAOK3 TBC1D22A TBC1D5 TBC1D9 TBCE TBX2 TIAM2 TKT TM7SF3 TM9SF3 TMBIM6 TMEM127 TMEM131 TMEM263 TMEM268 TMEM64
TMTC3 TNRC6A TOB1 TOR1AIP2 TP53INP1 TPGS2 TPT1 TRAPPC9 TRIM33 TRIM56 TRIP12 TRMT2B TRPS1 TSC22D1 TSC22D2 TUBA1A TUFM UACA UBA52 UBE2H UBE2N UBR4 UBXN2A USO1 USP3
USP32 VAV3 VCP VPS45 WDFY3 WIPF1 WNK1 XIAP XPC XPR1 XRN1 YME1L1 YWHAB YY1 ZBTB4 ZC3H13 ZDHHC12 ZFP36L1 ZNF217 ZNF425 ZNF592 ZNF804B ZNF83 ZNFX1

Down-regulated or lower (499):
ABCB9, ABL1, ABL2, ACTN4, ACVR1B, ADGRG6, AFG2A, AFG3L2, AGAP1, AGR2, AGR3, AHCTF1, AK1, AK8, ANKRD11, ANKRD17, ANKS1A, ANLN, ANP32A, ANP32B, AP2S1, APBB2, APOLD1, AREG, ARHGAP11B,
ARHGAP32, ARID1A, ARID1B, ARID4B, ARMC9, ARSG, ASPM, ATAD2B, ATE1, ATP2C2, ATP6V0E1, ATXN1, ATXN7L3B, AURKA, B4GALT1, BAZ1A, BCAS3, BLTP2, BRIP1, BSG, BUB1B, CADM1, CADPS2, CALR, CALU,
CAMKMT, CANX, CARMIL1, CCNB1, CCNI, CCSER1, CCT2, CD81, CDK5RAP2, CDK6, CEMIP2, CENPE, CENPF, CFAP44, CKAP5, CLASP2, CLIC1, CLIC4, CLSTN1, CMIP, CMSS1, CNKSR3, CNOT2, COPA, CORO1B,
COX4I1, CREB1, CRK, CRYBG1, CTBP2, CTNNA1, CYP20A1, DAAM1, DBF4, DCAF7, DCLK1, DCTPP1, DDX17, DDX3X, DDX46, DDX56, DEGS2, DEPTOR, DGKE, DHX15, DICER1, DLG1, DLG5, DLGAP5, DNAJC1,
DNM2, DOP1B, DSTN, EIF3B, ELAPOR1, ELOF1, ELP2, ENO1, EPN2, ERBB3, ERBB4, ERGIC1, ESR1, ESRP1, ETF1, ETFA, EVL, EXOC4, EXOC6B, FAM120C, FAM133B, FANCA, FANCC, FARS2, FARSB,
FBXL18, FBXL20, FBXO11, FBXO34, FBXW7, FCHO2, FDPS, FGF12, FKBP3, FNDC3A, FOXO1, FOXP1, FREM2, FTO, FUBP3, FZD6, FZR1, GAB2, GALK2, GALNT10, GAPDH, GARNL3, GATA3, GATAD2A, GFRA1,
GGA2, GNA14, GNAQ, GOLGA2, GOLPH3, GPC6, GPS2, GPSM2, GRINA, GTF2I, GTF2IRD1, H1-10, H2AJ, H3-3B, HACD3, HAX1, HCFC1, HEATR6, HELLS, HIVEP3, HM13, HMCN1, HMGB1, HNRNPA1, HNRNPAB,
HNRNPC, HNRNPD, HNRNPF, HNRNPM, HNRNPUL1, HOMER1, HS3ST3A1, HSP90B1, HSPA5, IARS1, IFI6, IGF1R, IGSF3, ILF3, IMMP2L, IQGAP1, IRS2, IST1, ITGB4, ITPR2, JARID2, KAT6A, KAT6B, KAZN, KCTD3,
KDELR2, KDM2B, KDM7A, KIAA1958, KIF14, KIF18A, KIF20B, KIF4A, KPNA2, KPNB1, LAMA5, LAPTM4A, LARP1, LDLR, LDLRAD3, LIMS1, LIN52, LMAN2, LMNA, LMNB1, LRP1B, LRRFIP1, LTBP1, MACC1, MAML3,
MAN1A1, MAP2K1, MAP3K20, MAP7, MAPT, MAST4, MASTL, MBTD1, MCM3AP, MCM4, MCM6, MCU, MED13L, MIA2, MIB1, MICU1, MICU2, MIS18BP1, MKI67, MLPH, MLXIP, MMS22L, MORC3, MPHOSPH9, MREG,
MTHFD1, MYH9, MYO10, MYO5C, MZT2B, NCAPD2, NCOR1, NCOR2, NDUFS4, NHP2, NHSL1, NIPAL1, NLN, NOP58, NOS1AP, NPDC1, NR2F2, NT5C2, NUCKS1, NUDC, NUMB, NUP107, NUP153, NUP188, NUP88,
NUP98, OAZ1, OGT, OS9, PA2G4, PACS2, PAFAH1B1, PAK4, PAN3, PARD3, PAWR, PBX3, PCF11, PDXK, PHC2, PHYKPL, PICALM, PIF1, PIGL, PITPNC1, PLEC, PLEKHA5, PLXDC2, PLXNA4, POC5,
POLG2, POLR2A, POTEF, POU2F1, PPCDC, PPIG, PPL, PPP1CA, PRC1, PRDM2, PRELID1, PRIM2, PRKCE, PRKD2, PRLR, PRR11, PRRC2A, PRRT3, PSD3, PSMD5, PTGES3, PTPRA, PTPRS, PTRH2, PUS7,
RAB10, RAB1A, RAB31, RAB7A, RABGAP1L, RAD21, RAD51B, RAI1, RAP1B, RARS1, RASGEF1B, RBBP7, RBM39, RERG, RFWD3, RGS3, RHOBTB3, RMND1, RNF130, RNF168, RORA, RPL23A, RPL30, RPL34, RPL35A,
RPL36, RPL36A, RPL37, RPL4, RPL8, RPS11, RPS29, RTF2, RTN4, RTN4RL1, RUBCN, SAE1, SAFB, SAPCD2, SBF2, SCAF8, SCARB2, SDK1, SEMA3C, SENP7, SEPTIN6, SET, SF3B3, SFPQ, SGO2,
SH3D19, SHANK2, SIAH2, SIPA1L3, SIVA1, SKA2, SLC19A1, SLC24A3, SLC2A10, SLC30A5, SLC35D4, SLC37A3, SLC39A11, SLC39A6, SLC6A4, SLC7A2, SLTM, SMC4, SMURF1, SND1, SNRPA1, SNRPD2, SNX8, SP3, SPECC1,
SPOPL, SPRED2, SPTAN1, SRGAP1, SRGAP2, SRMS, SRPK1, STARD13, STK24, SVIL, SYAP1, TACC3, TAF1, TAF15, TAF2, TASOR2, TATDN1, TBCA, TBCD, TBL1X, TCF7L2, TENM3, TEX2, TFF1, TGOLN2,
THOC2, THRB, THSD4, TK1, TMCC1, TMED10, TMEM164, TMEM178B, TMOD3, TMPO, TMSB10, TMTC2, TNRC18, TOP1, TOP2A, TPM4, TRAP1, TRAPPC6B, TRAPPC8, TRIM28, TRIM37, TSEN2, TTLL10, TUBA1B, TUBB,
TUBD1, TXN2, UBA1, UBB, UBC, UBE2E2, UBE2E3, UBE2J2, UBE3A, UBQLN1, UBTF, USP22, USP8, VAPB, VCL, VPS72, VTI1A, WDR20, WDR33, WTAP, WWC1, WWOX, WWP2, XBP1, XPNPEP3,
XPO5, XRCC6, XYLT1, YAP1, YWHAE, YWHAQ, YWHAZ, ZBTB35, ZBTB7A, ZC3HAV1, ZDHHC14, ZFP64, ZMPSTE24, ZMYM2, ZNF260, ZNF3, ZNF429, ZNF609, ZNF638, ZNF644, ZNF791, ZNRF1, ZNRF3, ZSWIM6

Gene list: MCF7 THIOTEPA 10UM 24H
